Promyelocytic Zinc Finger Decidualization GSE112362 1
Homo sapiens, Enrichr library RNAseq Automatic GEO Signatures Human

Study: GSE112362
Set type: genes differentially expressed between conditions of a GEO RNA-seq study

Up-regulated or higher (250):
ZNF205, ZNF618, CPEB2, TECPR1, UFSP2, AP3S2, DTNA, DTWD2, SLC2A11, CAMKMT, GARRE1, CTD-2616J11.11, TRPM4, ZNF540, ATG13, UBE2V1, KCNJ2, SHOC2, PCDH18, NCALD, CDS2, ZNF274, CAPRIN2, RP11-157G21.2, SLC29A3,
LRBA, SLC6A6, NFKBIZ, WDR37, NAA30, YPEL5, MSL3B, MSI2, FYTTD1, CDKN1A, ARAF, ZBTB45, RNF141, RIC1, STN1, NRIP2, NR1H2, APOOL, PPP2R5B, KBTBD3, H2AC25, NGRN, RC3H1, PXDC1, ASPSCR1,
PHF1, PRMT2, HSPA4L, ZNF561, WFS1, ATXN3, STYX, MEF2C, FILIP1L, RP4-614O4.11, BBLN, DUSP19, GOLPH3L, NACC2, RPL13AP5, HEATR5A, ZNF524, ZNF682, CEMP1, BTRC, HECA, H4C8, ENTREP3, BORCS6, GLRB,
ATF7, PCDHGA8, CREBL2, KLHL35, NCKAP5L, DYNC1H1, NCOA3, MINK1, MMGT1, LRIG3, ACAP3, G3BP2, H2BC11, PSTK, CHP1, HMCN1, DNAAF9, METTL21C, HADHB, PCCB, SPSB3, ABCA3, ZDHHC3, RAB2B, FBXL20,
KIAA0319L, CBX7, FAM114A2, CHCHD10, ITPRIPL2, NKIRAS2, RFK, RAB11B, PHKB, RNF44, ICAM1, GNG7, CHIC1, MTRNR2L12, TMEM63B, SLC12A6, ZSCAN31, ZNF229, H3C6, RNF123, TEP1, SMIM10L1, H2BC6, RP11-45M22.4, AC009133.22,
HIGD2A, EEF1A1P11, STX12, GLS, PPP1R2, INA, AC068279.3, UBAC2, RFNG, FAM50B, TRIQK, SLC16A8, MTMR3, CLASP1, H2AC19, WDR7, H2BC4, RFTN1, RAG1, PDK2, FOXN3, JARID2, ESRRA, ANKS1A, NKAPL,
TMEM219, AL589743.1, VPS51, BFSP1, FAM78A, PGPEP1, TADA2B, NUDT4, RBM18, GRIK2, COL12A1, KLHL20, UBR4, H2BC21, DDR1, TDRP, CMPK1, ZNF134, F8A3, DNAJC24, H2BC8, CREBRF, ZNF766, ZFHX3, CDC34,
H2BC5, PLPPR2, CTIF, TRAPPC2, RP11-359E7.3, LRSAM1, RP1-34B20.21, PEX2, RP11-290H9.2, FOXO4, CACUL1, UNC13B, PTRHD1, CENPBD1P, PCDHGB5, HDAC10, USP20, EIF4A2, MINDY2, TNRC6B, TPRG1L, VPS36, PIK3R2, SPRYD3, RAB3A,
FBXL18, ADI1, PEAK1, FBRS, ASPN, RASL11A, SATB1, ZSWIM5, DECR2, UBXN6, PTPN21, IRAG1, ISCU, FAM222B, CHD7, PDSS2, PTPN23, LYSMD1, DSP, PDE5A, RASSF9, NEXN, DEDD, ZBTB7B, UCN,
SLC25A12, UBE2D4, TECPR2, EIF2A, CRY2, PRRC2B, KMT2D, BLCAP, SPTAN1, SYNPO2, TSC2, TAF7, AASDHPPT, CPEB3, RMDN3, TENT2, H2AC6, MYCBP2, TERF2IP, TRIM13, JCHAIN, AKIRIN1, PSKH1, RNPEPL1, RTN4

Down-regulated or lower (250):
FAM32A, TMEM62, CFAP418, BCAS4, TRAPPC10, DLST, CAPRIN1, PSMD5, PRORP, RNF168, NR2C1, CGAS, CNOT6, NUP58, PHACTR4, TMED7, AIMP1, RAVER2, GPR85, ZNF512, FKTN, VPS54, RNF121, ARIH2, BCAS2,
CDC42SE1, ZNF559, ZC3H15, TMEM39A, ETV3, ATF1, RP11-598P20.3, SMARCD1, ANKFY1, SENP2, SUPT16H, LSR, ULK3, FBLN7, NBPF8, POGLUT3, SLC7A6, MSANTD3, VAMP7, C18orf32, TDG, DPCD, KBTBD8, TRIM23, RC3H2,
DDT, WRN, MAPK3, CDCA7L, NEMP2, MIOS, HIKESHI, TMEM138, DESI2, PAN3, VBP1, MAPK6, ANAPC1, U2SURP, MTRR, CERK, EAF1, PRPF40A, H2BC12L, PIK3CB, EIF4E, KIF1B, TWF1, ZBTB41, FNIP2,
H2BC12, CAB39, CTDSPL2, FBXW11, PLEKHB2, ELMOD1, MRPL9, G3BP1, DCTD, SLC25A25, PAFAH1B2, PPP2R2A, TTC8, TPM4, ERLIN2, YME1L1, H3-3B, CNEP1R1, TXNDC5, NOD1, NAT10, RALBP1, MCFD2, HPF1, PIK3C2A,
FAM217B, TACO1, MPP2, PRIMPOL, CRK, SDHAF2, SEPTIN8, PUDP, MAVS, LSM3, CASP8AP2, PDE12, SMIM15, DNAL1, PEX3, LUC7L2, RRP1B, VAPA, ADIPOR1, EIF1AX, H4C9, SRPK2, KPNA3, BIN3, RP11-286N22.8,
ZNF26, IQCB1, SMIM12, ZDHHC17, C2orf69, ABHD13, ITGA5, MYD88, UNK, CARNMT1, PRKACB, SERP1, ATP11C, HS3ST3B1, SUMO2, ACTR2, HSDL2, PCGF5, PM20D2, ZNF268, ADAT1, UBXN2A, SFT2D2, SLC39A14, STX4,
REPS1, GOLGA7, SLC4A8, GTF2H3, SLC17A5, ITSN2, CHD1, NRBF2, VEZT, MTMR12, STX6, PPP1R15B, PRKD3, SDCCAG8, STRADA, GOLT1B, METTL6, SRFBP1, ATP6V1A, NFYA, BRI3BP, SEC22B, SFMBT1, ARMCX5, B3GALNT1,
ARF3, EEIG2, SMARCD2, TLCD3A, KIF7, CIAO2A, B4GALNT1, FAF2, NOLC1, APTX, FRS2, TRAK2, YIPF1, LDAH, VCF1, SMC1A, HACD3, SMIM8, GMFB, SIRPA, GJC1, EDC3, GALC, SLC71A2, DNAJB14,
CACNB3, DYNLT1, GLO1, AS3MT, SEC22C, STARD4, HAUS6, BAG2, ATP6V0A2, DCAF17, SLC36A1, TLCD5, SNX6, OXSR1, PDPR, ZNF141, ERO1A, FAS, TMEM41B, FAM162B, ATP13A3, DCUN1D1, AKAP10, MTNAP1, ZNF609,
ACAD10, LRP12, TMED7-TICAM2, WAPL, RAB21, CABLES2, SOD1, SLC7A1, DENND6A, RAB28, RBPMS2, MRGBP, MPDU1, DNAJC27, BPNT2, RP5-1052I5.2, MED21, GPD2, TUBGCP3, ZDHHC13, SDF2, GUF1, CISD2, FRMD8, RP11-293I14.2
